Organism: Homo sapiens
Source: Enrichr library LINCS L1000 Chem Pert
Set type: genes differentially expressed after treatment with a drug or compound
Resource: https://clue.io/

Up-regulated or higher (57):
ACAT1 AMFR ANXA1 APOC1 BCHE BEX1 BHLHE40 C1orf115 CD1C CDH2 CEACAM1 CES1 CKAP4 CLIC5 CPB1 EDNRB EGR1 ESR1 F12 GADD45B GATA3 GATM GGH GPNMB ITPR2
LRP4 LRRC59 MAOB MDFIC MYO6 NAT1 NLGN4X NPY1R OAT PAPSS1 PCSK6 PHYH PIR PLBD1 PLPP2 PNPLA4 PODXL PON2 RAB11FIP1 S100A10 SCD SERPINA3 SERPINA5 SEZ6L2 SLC47A1
TBC1D9 TCIM TNNT1 TPD52 TWF1 USP7 WFDC2

Down-regulated or lower (91):
ACKR3 ADARB1 AHI1 ASS1 B4GALT5 BASP1 CASP3 CCNE2 CD163 CD86 CDH11 CELF1 CEMIP CLCA2 CREB1 CRISPLD2 CSNK1E CYTH1 DCN DDIT4 DDX17 DUSP4 EDNRA FAM30A FBXL12
FN1 FOXJ3 FST FSTL1 FUBP1 FZD7 GMNN GNA15 GPX3 HMGA2 IGFBP4 IGFBP5 IGFBP7 IL13RA2 IRAG2 KLHL21 KYNU LOX LPIN1 LXN MACF1 MAP3K4 MAP3K5 MAT2A MMD
MTSS1 MYB NFIL3 NID2 NT5E NUP62 OGT PDCD6 PDE4D POLR1C RARRES1 RBPJ RBPMS RFTN1 RGS17 RHOBTB3 RNMT S100A7 SELENOP SERPINB2 SLC38A2 SLC5A3 SLC7A11 SMAD3 SNAI2
SNX11 SOBP SOCS1 STK26 SYNE3 TBP TFPI2 TNFRSF11B TSKU TXLNA TXNIP VEGFA VNN1 ZFP36L2 ZFTA ZMYM2

Gene list: LJP005 MDAMB231 3H-GSK-690693-10
